# dyclonine

Organism: Homo sapiens
Source: Harmonizome dataset LINCS L1000 CMAP Chemical Perturbation Consensus Signatures
Set type: small molecule perturbation
Association: gene-small molecule associations by differential expression of gene following small molecule perturbation
Measurement: gene expression by L1000 assay

N-Ethylpiperidine in which one of the hydrogens attached to the methyl group is substituted by a 4-butoxybenzoyl group. (Chemical Entities of Biological Interest Ontology, CHEBI_4724)

Increased expression (5):
COQ8A STUB1 KLHDC2 SERPINB8 ECHDC3

Decreased expression (11):
NR3C1, RFX5, PCNA, CANT1, OPRL1, CDC25B, SIRT3, EDA, SNORA21, ATP8B4, MAP7
